Gene set: RUNX1T1
Species: Homo sapiens
Database: Harmonizome dataset LINCS L1000 CMAP CRISPR Knockout Consensus Signatures
Description: runt-related transcription factor 1; translocated to, 1 (cyclin D-related). This gene encodes a member of the myeloid translocation gene family which interact with DNA-bound transcription factors and recruit a range of corepressors to facilitate transcriptional repression. The t(8;21)(q22;q22) translocation is one of the most frequent karyotypic abnormalities in acute myeloid leukemia. The translocation produces a chimeric gene made up of the 5'-region of the runt-related transcription factor 1 gene fused to the 3'-region of this gene. The chimeric protein is thought to associate with the nuclear corepressor/histone deacetylase complex to block hematopoietic differentiation. Alternative splicing results in multiple transcript variants. [provided by RefSeq, Nov 2010] (NCBI Entrez Gene Database, 862)
Link: https://ncbi.nlm.nih.gov/gene/862
Set type: gene perturbation
Association: gene-gene associations by differential expression of gene A following perturbation of gene B
Measurement: gene expression by L1000 assay

Increased expression (249):
IFIT1, IFI44L, SNX11, TYMP, TNFSF10, CXCL13, PDZK1IP1, IFIT3, BST2, IFI44, MAFB, CD93, ISG15, MMD, OAS1, MX1, CXCL10, MX2, MAL, IFI27, STAB1, BIRC3, HERC5, DEFB1, LEF1,
LCN2, LGALS3BP, TRIB2, XAF1, CD3D, IL7R, IFI6, GBP1, CPVL, AIM2, FCGR2A, PI3, SLC7A7, SAMSN1, OAS2, SPRR2B, COL5A2, F13A1, RGS5, JAG1, HBB, C5AR1, MRPS16, CD53, TCN1,
RTP4, GPR137B, TLR4, MT2A, RRAGD, RHOB, NID1, TM4SF4, PLVAP, SMCO4, CHST15, CCR7, GAB2, PHLDA1, CD86, RSAD2, TSNAX, VWF, IL2RG, PMEL, HSPA1A, SFRP1, JCHAIN, SH3TC1, EVI2A,
AMDHD2, PNMA1, SUPV3L1, OAS3, AIF1, TMEM140, SIGLEC1, CD2, MARCHF8, FRMD4B, FCER1G, SULT1C2, NCF4, NSG1, TNFSF4, IL1RN, TM4SF1, JPT1, COCH, IRF7, TBC1D9, SIDT2, FCGR2B, WASHC4, GDF15,
LYST, SCO2, IGFBP2, TYR, GPR171, SERPINB9, PLA1A, HERC6, PIK3CD, HSPA6, HCP5, GOLM1, ENTPD1, SMS, DMXL2, S100A9, SLPI, REG1A, ALOX5, PRSS3, LY96, SP110, AK4, SYNPO, GPR65,
LST1, DDX60, PDGFC, LXN, CRISPLD2, IFI35, ACOT9, CXCL11, HMGCS1, PRKAR2B, GEM, GIMAP4, NETO2, MS4A6A, RAB38, MNDA, AKR1B10, PRKCA, MAGEA3, TNFRSF4, IFIT2, CFB, NIBAN1, WARS1, STAT1,
FUT8, DNAJA3, GZMA, PLK2, LCP2, OASL, H2AC6, PF4, LRRC8D, RALB, S100A7, RNASE6, ICAM2, POLR1D, PLXNC1, SLC6A8, MSRB2, SYNGR2, XPNPEP1, LYZ, GBP2, SNX10, IL2RA, GIMAP5, AGRN,
C7, DYSF, FKBP11, GATA6, PARP12, EPHB2, C1QA, GNG11, LAMP2, CXCL9, IRF9, AKR7A3, PIEZO2, APOL6, VNN2, SAMD9, KLK6, SLA, CDH3, DEFB4A, SERPINB4, S100A12, GPRC5A, HCLS1, CLEC7A,
C1QB, ARHGEF3, C3AR1, GMFG, SEC24A, RNF144A, CHD7, ITK, SOCS1, MUC5AC, CD8A, F2R, CDKN1A, RASSF2, CDA, ZMAT3, NCF2, ANK2, HLA-DPA1, CXCL14, FSTL3, SRGN, SLC7A1, CTSH, APOBEC3A,
DOCK10, FGL2, RGS4, NRBF2, QKI, CELF2, ZEB2, CXCR4, ACSL1, IGF1, TRPV2, KRT14, TMEM131L, PSMB8, WBP1L, MLANA, NME3, KLHL21, ALDH1A3, MRPL57, SLC16A1, CYP1A1, P2RY13, MYRF

Decreased expression (250):
MAP7, GAPDH, RPS4Y1, CHI3L1, PROM1, NFATC3, CASP2, EPCAM, SCGB2A1, GPM6A, USP7, PUF60, DSP, AGR2, EXPH5, NPIPB3, GABRP, FTH1, SCRG1, AGAP1, EIF5A, TIMM22, SDC2, FGFR3, KRT19,
SIK1, CEBPA, GPSM2, DKFZP586I1420, CLCA4, PERP, OBSL1, SLC34A2, DDX3Y, CEACAM7, CA4, EMX2, POSTN, PTPN13, DLK1, ALDH5A1, ASRGL1, PIK3R1, MT1M, SPIN1, PCSK1, SFTPA2, ID4, LITAF, MS4A12,
BHLHE41, BAALC, RAB40B, KLF3-AS1, TPBG, PENK, SLC26A3, ZBTB38, SRSF10, LGR5, CALR, SCAMP1, SCGB1A1, DUSP2, ESRP1, GLUL, SCD5, SLC15A2, RGCC, C3, TNNT1, ELF5, TSPO, PDE4B, IL20RA,
LGALS1, ITM2A, C1orf56, TRAPPC3, PKP2, CLDN8, PDE4DIP, NDP, FOLR1, PID1, NNMT, TFAP2C, MYBPC1, IGFBP6, SIPA1L1, APLP2, NR1H3, EPN2, PPP1R9A, SLC26A2, FHL1, AQP1, EMP2, SLC27A6, ACOT13,
NKX2-1, FABP7, EYA2, HPGDS, GTF2I, MFHAS1, NPR3, TBL1XR1, EHF, BAD, DYNLL1, KDM5D, RNF125, PAM, TNNC1, ZNF331, TNFAIP6, NEK2, GUSBP3, SLC39A8, TMEM47, H2BC5, IKBKE, CYP1A2, PRPF8,
GSE1, EIF2S3, TUSC3, FBLN5, PACSIN3, FOXG1, TMSB15A, NAA15, PLPP3, AGPAT5, HOPX, FGF7, MMP7, NNT, CNOT3, SEPTIN10, MAD2L1, SCAF4, PRIM2, DDX17, KRT20, SNX13, SGCE, PADI2, KRT7,
RNH1, KHDRBS3, MSX1, CHEK2, SOD2, PAPSS1, ST18, HNRNPA0, ASCL1, NDRG2, LOC283683, ZNF204P, ZG16, TMEM43, PCP4, GREM1, TOX, GRAMD2B, ATG16L1, PON3, COL1A2, CDS1, ACOX2, MMP3, EXOC5,
COL4A3, MYBL1, PODXL, SCGB1D2, ADAM28, MRPL36, SLC38A1, SLC1A1, NT5E, TPM2, SFTPB, DLG3, SLC7A5, FBXO3, BRINP3, RAB14, EPS8L2, CIT, HMGB3, PLCB1, TRAM1, MATCAP2, SCNN1B, GNAS, FUT9,
ART3, COMP, SLC30A1, ATAD2, CYB5R2, SOSTDC1, HNRNPA3, PPP1CB, PPL, RNFT1, PNN, LMAN1, TAF9B, TSEN2, EN1, UBE2S, RGS16, HNRNPL, TWSG1, PDGFRA, EEF1D, AQP8, IPO7, UGT2B17, MBD4,
MED14, PTN, SLC1A3, PLCB4, MUC4, MEST, GSR, PSMC3, MSH2, GRB7, ENTPD3, TXNIP, SRGAP3, CSPG5, ANGPT1, AUTS2, ANXA1, RHOBTB3, SLC4A4, POLR1F, PSG5, PDAP1, RBBP4, KLRC3, ATP1B3
